Leu-Enkephalin
Homo sapiens, Enrichr library LINCS L1000 Chem Pert Consensus Sigs

Set type: genes differentially expressed after treatment with a drug or compound
Resource: https://maayanlab.cloud/sigcom-lincs/#/Download

Up-regulated or higher (245):
LRIG1, CXCL9, TRRAP, TOP1, CPSF1, BCL2L2, MEIS1, SELENBP1, PXN, MGST2, MICU2, KCNJ2, CASC3, RFTN1, AKAP11, DST, ZDHHC6, VAPB, IPO13, HNMT, CDC20, VLDLR, KANK1, SLC1A3, PACSIN3,
PMP22, SCGB1D2, PTPRE, NBEA, PDLIM3, PLCB1, KLK8, UQCR10, DEPTOR, CIZ1, KLK6, CLDN4, NHERF1, MORC2, ANKRD27, DMXL2, COBL, LAMA4, LDLRAP1, ARHGEF3, UBA1, CYB5R2, ARID1A, SPEN, CTNND1,
TYMS, TBC1D4, MAN1A2, CHST1, SMARCA2, IMPDH2, AUH, SERPING1, CORO1B, ATP9A, RNF130, COL3A1, ACAD8, PLCL1, TNC, LEF1, SFRP1, NRIP1, NRXN3, IL6R, ESR1, CAMK2N1, TACSTD2, PTPN3, HOXA10,
FXYD3, DENND1B, ATP6V1D, SMAD1, PSMD3, DLC1, MUC16, SHROOM2, IGFBP2, UBE3C, SLC11A2, SLC27A6, HLA-C, CDS1, NRN1, TMEM255A, ADAMDEC1, GLYR1, TGM2, WDR7, GBF1, MGP, PLOD2, ATP6V0E2, ARHGAP32,
PAK4, TMOD1, HLA-F, TASOR, ASPM, FBXL12, MMP9, RTN1, PUDP, GALNT12, MKI67, SETBP1, TUBB4B, STARD13, FIS1, LCN2, CST3, TCTA, KLK7, NR2F2, S100A7, CDC34, UQCRQ, ZWINT, MRPS16,
SLC47A1, LY6E, GRIA2, PLTP, C3, KRT13, ABCA2, SGK1, SETD2, DPM3, ATP5MF, ENPP2, NELFCD, IFITM3, CNTNAP1, HLA-B, ACTR1A, PCLAF, NRCAM, CTSH, PRSS8, TIAM1, KLK10, ATF7IP, SASH1,
PCBP4, GTPBP8, KLK5, PHF2, DDX21, GALNT7, BMP7, GSDME, COL4A5, SLC25A13, ADAMTS1, SLC24A3, EMX2, EDRF1, SCGB2A1, RGS5, TBC1D9, RGL1, CLCA4, IGFBP5, FUCA1, ACP2, AR, NCAPG2, RARRES1,
BAZ2B, GOLGA8A, LTF, FKBP15, MAOB, OBSL1, MCM2, MLXIP, NOP10, ST6GALNAC5, VPS28, PIEZO1, AIM2, PHACTR2, AKT1, REEP1, TRIM28, TXN, GNAS, COL15A1, MAP4K4, SMPDL3A, TLK2, ST14, CHN2,
RAD23B, AFF1, MSRB2, PLAAT4, RERE, CCL19, RBM38, ITPRID2, NT5DC2, TFAP2C, RYR1, MICAL3, ELP1, ABL1, HSPA8, CXCL12, BUB1B, CUX1, ZNF146, PRC1, SHTN1, HIGD2A, POLR2L, ADCY1, SVIL,
MEIS2, BLVRA, NCAM1, ANAPC2, HOXC6, MED23, PRRG1, GALC, WFDC2, AQP3, TMEM258, TEX2, GYS1, UCP2, DNAJA3, DNMT1, RAB25, RTN2, GREB1, SNCAIP

Down-regulated or lower (247):
PDK4 ADIRF DUSP1 MMP19 BEX1 TFF2 COCH CYP4F3 HMGCS1 BTG1 LTBP1 OASL NPTX2 THY1 BGN ZSCAN18 NR2F6 ARL14 EIF1AY AREG SCGB1A1 IKZF1 MUC5AC OAS1 NTS
EIF5A NETO2 C7 FHL1 SRD5A1 KLF9 CD69 FBXO11 DACH1 EBP FKBP1B INA SLAMF7 TM4SF4 LRRC15 BZW1 EIF5 TFAP2A GPM6B CCN2 CLDN1 LAGE3 CD59 NUDT11 FXYD2
VDAC1 RARRES2 PLS3 EDNRB THBS4 SPINK1 CDC42EP3 AKT3 MAP1LC3B PAK1 HSD17B2 CALCRL ETNPPL FCN1 NPC1L1 CD1D S100P TREM1 NTRK2 PRELP HPRT1 BPHL FERMT2 TRIM29 CXCL3
TGFBR2 RPS4Y1 TPSB2 SLC39A8 TKTL1 TM4SF1 LPL SPRY2 CLEC3B POGLUT2 EAF2 PHLDA1 COPS8 TSPAN3 CCL4 CGA DKK3 NEBL CALB1 TUBB2B SLCO4A1 GPX2 ACKR3 NPIPB3 AKR1C3
NGRN ERAP1 HMGN4 HMGCS2 SSB SPINK4 TMEM47 CFD AP2B1 GLIPR1 KLF5 UTP14A NFATC3 TOB1 PCSK6 CEP57 AKR7A3 FCGR3B FCGR2B IMPA1 PPBP HMGB3 CXCL14 FCN3 L1TD1
PENK CPA3 SFTPA2 ABCC3 FGA SQOR NR1D2 CASP1 SLC3A2 ACTA2 APH1A ACOT9 AGTR1 SKP1 LEFTY1 ACOT7 EPAS1 SUPV3L1 CRISPLD2 G0S2 CETN3 EMP1 LANCL1 KDM5D RBP4
DUSP22 ITPR3 CHP1 SIRT5 CXCL5 COMP AKR1C1 MYO1B TUBB2A MXRA7 BTG3 ZNF589 ADH1B LRRN3 ANXA5 FPR3 IL7R ELN S1PR1 FKBP5 PTGER2 AEBP1 RASL11B CTSE IFI30
RPA3 MMD AGR2 IFIT2 NDNF EIF4E2 PDIA3 ADH5 ZNF586 CHAC1 INHBB LGALS4 RPF1 UAP1 PDLIM1 DDX3Y ATF3 GNA13 PAN2 DECR1 GOLT1B CD36 CACNA2D2 CAPRIN1 SRPRB
MYL9 HPGD TXNDC9 CEACAM6 SRC KYAT3 FGFR3 CXCL8 SPINT2 TAGLN2 HYAL1 F2R FGG CLDN5 UPP1 FCGR2C S100A10 NNMT CDC42SE1 STK10 KRT20 ALCAM ANXA10 ID1 CYP4B1
ANXA4 CD52 AKAP13 DPYSL2 SDS AQP9 DDIT3 CLEC2B VNN2 PCDH9 RAB11FIP1 THBS1 FGFR1 SPAG16 ANXA1 F5 TLR4 AKR1C2 F2RL1 GCH1 CAST FAS
